# CPC006 SKMEL28 6H-vorinostat-10.0

Organism: Homo sapiens
Source: Enrichr library LINCS L1000 Chem Pert
Set type: genes differentially expressed after treatment with a drug or compound
Resource: https://clue.io/

Up-regulated or higher (108):
- ABCA5 (ATP binding cassette subfamily A member 5)
- ABCA6 (ATP binding cassette subfamily A member 6)
- ACAT2 (acetyl-CoA acetyltransferase 2)
- ACKR4 (atypical chemokine receptor 4)
- ACOT11 (acyl-CoA thioesterase 11)
- ACOX1 (acyl-CoA oxidase 1)
- ACTL7A (actin like 7A)
- ADARB2 (adenosine deaminase RNA specific B2 (inactive))
- ADCK2 (aarF domain containing kinase 2)
- AIRIM (AFG2 interacting ribosome maturation factor)
- ALDH18A1 (aldehyde dehydrogenase 18 family member A1)
- ALDH7A1 (aldehyde dehydrogenase 7 family member A1)
- ALG8 (ALG8 alpha-1,3-glucosyltransferase)
- AMDHD2 (amidohydrolase domain containing 2)
- ANGEL2 (angel homolog 2)
- ANKRA2 (ankyrin repeat family A member 2)
- APC (APC regulator of Wnt signaling pathway)
- APOE (apolipoprotein E)
- APOOL (apolipoprotein O like)
- ARFIP2 (ARF interacting protein 2)
- ARID1A (AT-rich interaction domain 1A)
- ARL4C (ARF like GTPase 4C)
- ARL4D (ARF like GTPase 4D)
- AURKA (aurora kinase A)
- BASP1 (brain abundant membrane attached signal protein 1)
- BNIP3 (BCL2 interacting protein 3)
- C11orf71 (chromosome 11 open reading frame 71)
- C6orf120 (chromosome 6 open reading frame 120)
- CAT (catalase)
- CCDC144A (coiled-coil domain containing 144A)
- CCDC59 (coiled-coil domain containing 59)
- CCNA1 (cyclin A1)
- CD44 (CD44 molecule (IN blood group))
- CD8B (CD8 subunit beta)
- CEP68 (centrosomal protein 68)
- CLEC11A (C-type lectin domain containing 11A)
- CLU (clusterin)
- CMA1 (chymase 1)
- COCH (cochlin)
- COPS8 (COP9 signalosome subunit 8)
- COPZ2 (coat protein complex I subunit zeta 2)
- COQ8A (coenzyme Q8A)
- CORO1A (coronin 1A)
- CPOX (coproporphyrinogen oxidase)
- CRYGA (crystallin gamma A)
- CRYGC (crystallin gamma C)
- CXCL10 (C-X-C motif chemokine ligand 10)
- DAPK1 (death associated protein kinase 1)
- DCTN5 (dynactin subunit 5)
- DECR2 (2,4-dienoyl-CoA reductase 2)
- DHRS12 (dehydrogenase/reductase 12)
- DHRS7 (dehydrogenase/reductase 7)
- DIPK2B (divergent protein kinase domain 2B)
- DPT (dermatopontin)
- DR1 (down-regulator of transcription 1)
- DUSP1 (dual specificity phosphatase 1)
- ENSA (endosulfine alpha)
- F7 (coagulation factor VII)
- FAM182B (family with sequence similarity 182 member B)
- FBXO9 (F-box protein 9)
- FOSL2 (FOS like 2, AP-1 transcription factor subunit)
- FRMPD1 (FERM and PDZ domain containing 1)
- GINS3 (GINS complex subunit 3)
- GNAI3 (G protein subunit alpha i3)
- GNG10 (G protein subunit gamma 10)
- GOLGA1 (golgin A1)
- GRN (granulin precursor)
- HMOX2 (heme oxygenase 2)
- HSPH1 (heat shock protein family H (Hsp110) member 1)
- IDS (iduronate 2-sulfatase)
- IGFBP1 (insulin like growth factor binding protein 1)
- IGHM (immunoglobulin heavy constant mu)
- IL13RA1 (interleukin 13 receptor subunit alpha 1)
- ITGA4 (integrin subunit alpha 4)
- ITGBL1 (integrin subunit beta like 1)
- ITSN1 (intersectin 1)
- KLHL20 (kelch like family member 20)
- LGI1 (leucine rich glioma inactivated 1)
- MAPK9 (mitogen-activated protein kinase 9)
- MELK (maternal embryonic leucine zipper kinase)
- MIA2 (MIA SH3 domain ER export factor 2)
- MTMR7 (myotubularin related protein 7)
- NCR3 (natural cytotoxicity triggering receptor 3)
- NFIB (nuclear factor I B)
- NPHP4 (nephrocystin 4)
- NPTN (neuroplastin)
- NPTX1 (neuronal pentraxin 1)
- NRXN2 (neurexin 2)
- PATJ (PATJ crumbs cell polarity complex component)
- PLAAT2 (phospholipase A and acyltransferase 2)
- PLS1 (plastin 1)
- PPIG (peptidylprolyl isomerase G)
- PRCP (prolylcarboxypeptidase)
- PRG4 (proteoglycan 4)
- PRNP (prion protein (Kanno blood group))
- PRY (PTPN13 like Y-linked)
- PTK2B (protein tyrosine kinase 2 beta)
- RAB11B (RAB11B, member RAS oncogene family)
- RASA1 (RAS p21 protein activator 1)
- RIPOR1 (RHO family interacting cell polarization regulator 1)
- TAF7L (TATA-box binding protein associated factor 7 like)
- TBC1D1 (TBC1 domain family member 1)
- TCF12 (transcription factor 12)
- TRIB3 (tribbles pseudokinase 3)
- UTP14A (UTP14A small subunit processome component)
- WASHC3 (WASH complex subunit 3)
- ZNF586 (zinc finger protein 586)
- ZXDB (zinc finger X-linked duplicated B)

Down-regulated or lower (78):
CHAT, DDX31, TUBB6, SUV39H1, CCNC, DNAJC4, TCERG1, INF2, SHB, ATXN7L1, CAMK2B, EIF4A1, CASP3, OR7C1, ASGR1, GALE, ZNF821, TCF7, CCL17, HROB, TFDP1, CACNB1, ARHGAP25, DAXX, JMJD6,
CHML, TIAM1, ACVR1, GUF1, BTRC, EYA2, RPN1, ARID5B, GNPDA1, DMAC2L, LYRM1, SGF29, ALX3, NUSAP1, NXT1, GLRX, ZNF287, BMP4, APBB2, GPAA1, PTPN1, DNPH1, CDK5RAP3, KAZALD1, GABRR2,
APAF1, SMNDC1, UBE3C, PSMB10, DZIP1, TGM1, DPY19L2P2, BOP1, TMEM258, ELMO1, ITGA2, IGF1R, APC2, CSPG5, BHLHE40, ERBB3, ING1, DPYSL4, DTX3, FPGS, ADAMTS8, ZMIZ1, KNOP1, PCM1, INAVA,
HUS1, ARID4B, CLDN7
